irinotecan-7498
Homo sapiens, Harmonizome dataset CMAP Signatures of Differentially Expressed Genes for Small Molecules

Set type: small molecule perturbation
Association: gene-small molecule associations by differential expression of gene following small molecule perturbation
Measurement: gene expression by microarray

Increased expression (100):
- ABCF2 (ATP binding cassette subfamily F member 2)
- ACTA2 (actin alpha 2, smooth muscle)
- ADM (adrenomedullin)
- AEN (apoptosis enhancing nuclease)
- ALDOC (aldolase, fructose-bisphosphate C)
- AMH (anti-Mullerian hormone)
- ANKRA2 (ankyrin repeat family A member 2)
- AP5Z1 (adaptor related protein complex 5 subunit zeta 1)
- APLP1 (amyloid beta precursor like protein 1)
- ARC (activity regulated cytoskeleton associated protein)
- ASB1 (ankyrin repeat and SOCS box containing 1)
- ASPHD1 (aspartate beta-hydroxylase domain containing 1)
- ATF3 (activating transcription factor 3)
- BTG2 (BTG anti-proliferation factor 2)
- CABYR (calcium binding tyrosine phosphorylation regulated)
- CDKN1A (cyclin dependent kinase inhibitor 1A)
- CEL (carboxyl ester lipase)
- CHKB (choline kinase beta)
- CLBA1 (clathrin binding box of aftiphilin containing 1)
- CLN8 (CLN8 transmembrane ER and ERGIC protein)
- CSF1 (colony stimulating factor 1)
- CUZD1 (CUB and zona pellucida like domains 1)
- DDIT4 (DNA damage inducible transcript 4)
- DNAJB2 (DnaJ heat shock protein family (Hsp40) member B2)
- EGR1 (early growth response 1)
- EIF5 (eukaryotic translation initiation factor 5)
- EPHA2 (EPH receptor A2)
- FDXR (ferredoxin reductase)
- FGFR3 (fibroblast growth factor receptor 3)
- FILIP1L (filamin A interacting protein 1 like)
- FLCN (folliculin)
- FOSL1 (FOS like 1, AP-1 transcription factor subunit)
- FSCN1 (fascin actin-bundling protein 1)
- GADD45A (growth arrest and DNA damage inducible alpha)
- GPR87 (G protein-coupled receptor 87)
- GRIN2C (glutamate ionotropic receptor NMDA type subunit 2C)
- H3-3B (H3.3 histone B)
- HBEGF (heparin binding EGF like growth factor)
- HEXIM1 (HEXIM P-TEFb complex subunit 1)
- HIC2 (HIC ZBTB transcriptional repressor 2)
- HLA-E (major histocompatibility complex, class I, E)
- HPX (hemopexin)
- IER5 (immediate early response 5)
- JAG1 (jagged canonical Notch ligand 1)
- JUN (Jun proto-oncogene, AP-1 transcription factor subunit)
- LIF (LIF interleukin 6 family cytokine)
- LOC157562
- LSS (lanosterol synthase)
- LTB4R (leukotriene B4 receptor)
- LY6D (lymphocyte antigen 6 family member D)
- MAFB (MAF bZIP transcription factor B)
- MAN2A2 (mannosidase alpha class 2A member 2)
- MAP3K12 (mitogen-activated protein kinase kinase kinase 12)
- MDM2 (MDM2 proto-oncogene)
- MSX1 (msh homeobox 1)
- MXD4 (MAX dimerization protein 4)
- NGDN (neuroguidin)
- NHLH2 (nescient helix-loop-helix 2)
- NUPR1 (nuclear protein 1, transcriptional regulator)
- NYNRIN (NYN domain and retroviral integrase containing)
- OVGP1 (oviductal glycoprotein 1)
- PDE4A (phosphodiesterase 4A)
- PDGFA (platelet derived growth factor subunit A)
- PIDD1 (p53-induced death domain protein 1)
- PLEKHF1 (pleckstrin homology and FYVE domain containing 1)
- PLK3 (polo like kinase 3)
- PMAIP1 (phorbol-12-myristate-13-acetate-induced protein 1)
- PRDX2 (peroxiredoxin 2)
- PRICKLE3 (prickle planar cell polarity protein 3)
- RALGDS (ral guanine nucleotide dissociation stimulator)
- RER1 (retention in endoplasmic reticulum sorting receptor 1)
- RGS2 (regulator of G protein signaling 2)
- RHBDL1 (rhomboid like 1)
- RIN1 (Ras and Rab interactor 1)
- RNF19B (ring finger protein 19B)
- RNF39 (ring finger protein 39)
- RPS28 (ribosomal protein S28)
- RSL1D1 (ribosomal L1 domain containing 1)
- SAT1 (spermidine/spermine N1-acetyltransferase 1)
- SERPINB5 (serpin family B member 5)
- SERPINF1 (serpin family F member 1)
- SESN1 (sestrin 1)
- SFN (stratifin)
- SIX2 (SIX homeobox 2)
- SLC30A1 (solute carrier family 30 member 1)
- SLC48A1 (solute carrier family 48 member 1)
- SLC52A1 (solute carrier family 52 member 1)
- SLC6A8 (solute carrier family 6 member 8)
- SNAPC4 (small nuclear RNA activating complex polypeptide 4)
- SOCS1 (suppressor of cytokine signaling 1)
- STAG3L1 (STAG3 cohesin complex component like 1 (pseudogene))
- TAP1 (transporter 1, ATP binding cassette subfamily B member)
- TREX1 (three prime repair exonuclease 1)
- TUBB2A (tubulin beta 2A class IIa)
- UCN (urocortin)
- UTP25 (UTP25 small subunit processome component)
- VAMP5 (vesicle associated membrane protein 5)
- ZDHHC11 (zDHHC palmitoyltransferase 11)
- ZNF34 (zinc finger protein 34)
- ZNF750 (zinc finger protein 750)

Decreased expression (99):
NFE2L2, ADGRL2, ARID5B, ACAP2, RAI14, NIPBL, DDX10, TTK, BRIP1, PHIP, PLEKHA5, NDC80, VANGL1, BRINP3, UVRAG, KIF11, TSEN2, PTPN4, KIF15, ADGRA3, SCAF8, ZHX2, HMG20A, WWP1, GSK3B,
ARHGAP12, BAZ1A, GHR, CDK8, WDR26, DENND1B, AGO2, MGA, JARID2, RASA1, FNBP1L, KNTC1, SCYL2, DAAM1, ESRP1, RCOR1, AGAP1, CHST15, EHBP1, ANKS1A, DSCAM, PRR15L, NMD3, FNDC3B, BARD1,
CENPE, MCM10, EPHA4, PTPRK, GOLPH3, BTAF1, SAP130, TRMT11, EFNA4, CHD1, STAG1, REV3L, BUB1B, NEK7, NSD1, ERBIN, GIGYF2, FUT8, ECT2, NCAPH, RBM47, ELF1, RASGRP1, HJURP, WDR70,
SEC24B, RAPGEF6, MNAT1, NRIP1, KIF14, MSH2, MDN1, NEK4, SFMBT1, TPX2, ASAP2, SPC25, RPS6KA3, EPS8, TRPS1, ARMCX5, POLA2, ATAD2, MELK, MRTFB, GRHL2, MAP4K3, DMXL1, DTL
